Gene list: CRCGN015_MCF10A.TP53.M_24H:J15
Species: Homo sapiens
Database: Harmonizome dataset Carcinogenome Chemical Perturbation Carcinogenicity Signatures
Description: n-nitrosodiethylamine 11.14 um perturbation at 24 h in MCF10A.TP53.M (Carcinogenome)
Set type: small molecule perturbation
Association: gene-small molecule perturbation associations by differential expression of gene following small molecule perturbation
Measurement: gene expression by L1000 assay

Increased expression (27):
ADGRE5, KCTD5, ST3GAL5, CLNS1A, WIF1, SYNE2, EMSY, HBA1, PLEKHJ1, NARS2, PKN1, SRC, AAMDC, TBXA2R, RSF1, ALG8, HBB, DNM2, RFX5, THAP12, MPC2, CETN3, DENND2D, ZNF266, EED,
RANGRF, TPD52L2

Decreased expression (23):
- CCNB1 (cyclin B1)
- TXNDC9 (thioredoxin domain containing 9)
- TEX10 (testis expressed 10)
- PMM2 (phosphomannomutase 2)
- TCTA (T cell leukemia translocation altered)
- CHMP4B (charged multivesicular body protein 4B)
- SLC5A6 (solute carrier family 5 member 6)
- CAB39 (calcium binding protein 39)
- MAP4K4 (mitogen-activated protein kinase kinase kinase kinase 4)
- SGK1 (serum/glucocorticoid regulated kinase 1)
- PIK3C2B (phosphatidylinositol-4-phosphate 3-kinase catalytic subunit type 2 beta)
- CNNM3 (cyclin and CBS domain divalent metal cation transport mediator 3)
- CHPF (chondroitin polymerizing factor)
- STARD7 (StAR related lipid transfer domain containing 7)
- TXNRD1 (thioredoxin reductase 1)
- RBM15B (RNA binding motif protein 15B)
- IMP4 (IMP U3 small nucleolar ribonucleoprotein 4)
- RABGGTA (Rab geranylgeranyltransferase subunit alpha)
- MKLN1 (muskelin 1)
- IL6 (interleukin 6)
- KCNK1 (potassium two pore domain channel subfamily K member 1)
- REV1 (REV1 DNA directed polymerase)
- ACVR2A (activin A receptor type 2A)
